Set: CPC006 HT29 24H-cyt997-1.0
Species: Homo sapiens
Database: Enrichr library LINCS L1000 Chem Pert
Set type: genes differentially expressed after treatment with a drug or compound
Resource: https://clue.io/

Up-regulated or higher (72):
- ADAM17 (ADAM metallopeptidase domain 17)
- AKAP13 (A-kinase anchoring protein 13)
- ANKRA2 (ankyrin repeat family A member 2)
- ARHGEF6 (Rac/Cdc42 guanine nucleotide exchange factor 6)
- ARMH3 (armadillo like helical domain containing 3)
- ASXL2 (ASXL transcriptional regulator 2)
- ATRAID (all-trans retinoic acid induced differentiation factor)
- B3GALT2 (beta-1,3-galactosyltransferase 2)
- BAHCC1 (BAH domain and coiled-coil containing 1)
- BIN1 (bridging integrator 1)
- BLTP1 (bridge-like lipid transfer protein family member 1)
- C1orf115 (chromosome 1 open reading frame 115)
- C6orf62 (chromosome 6 open reading frame 62)
- CAND2 (cullin associated and neddylation dissociated 2 (putative))
- CAPN10 (calpain 10)
- CAPN9 (calpain 9)
- CAPZA2 (capping actin protein of muscle Z-line subunit alpha 2)
- CASP1 (caspase 1)
- CASP6 (caspase 6)
- CCDC106 (coiled-coil domain containing 106)
- CCL18 (C-C motif chemokine ligand 18)
- CEP72 (centrosomal protein 72)
- CLN8 (CLN8 transmembrane ER and ERGIC protein)
- CNPY4 (canopy FGF signaling regulator 4)
- CREB1 (cAMP responsive element binding protein 1)
- CTBP2 (C-terminal binding protein 2)
- DCAF11 (DDB1 and CUL4 associated factor 11)
- DCAF6 (DDB1 and CUL4 associated factor 6)
- DNASE1L1 (deoxyribonuclease 1 like 1)
- DTNB (dystrobrevin beta)
- EDEM3 (ER degradation enhancing alpha-mannosidase like protein 3)
- EIF2B3 (eukaryotic translation initiation factor 2B subunit gamma)
- EZH2 (enhancer of zeste 2 polycomb repressive complex 2 subunit)
- FAM149B1 (family with sequence similarity 149 member B1)
- H2BC8 (H2B clustered histone 8)
- HEBP1 (heme binding protein 1)
- HLA-B (major histocompatibility complex, class I, B)
- HLF (HLF transcription factor, PAR bZIP family member)
- HLTF (helicase like transcription factor)
- HOMER2 (homer scaffold protein 2)
- HTR3A (5-hydroxytryptamine receptor 3A)
- HTR5A (5-hydroxytryptamine receptor 5A)
- IKBKB (inhibitor of nuclear factor kappa B kinase subunit beta)
- IMPG1 (interphotoreceptor matrix proteoglycan 1)
- INPP5D (inositol polyphosphate-5-phosphatase D)
- INTS3 (integrator complex subunit 3)
- ITGB2 (integrin subunit beta 2)
- LAMB4 (laminin subunit beta 4)
- LIMCH1 (LIM and calponin homology domains 1)
- LTBP4 (latent transforming growth factor beta binding protein 4)
- NRF1 (nuclear respiratory factor 1)
- NSUN5P1 (NSUN5 pseudogene 1)
- NTRK2 (neurotrophic receptor tyrosine kinase 2)
- OGFOD1 (2-oxoglutarate and iron dependent oxygenase domain containing 1)
- PEA15 (proliferation and apoptosis adaptor protein 15)
- PON1 (paraoxonase 1)
- POP4 (POP4 ribonuclease P/MRP subunit)
- PPP1R14B (protein phosphatase 1 regulatory inhibitor subunit 14B)
- PVALB (parvalbumin)
- RPL31 (ribosomal protein L31)
- SH3BP5 (SH3 domain binding protein 5)
- SLC30A10 (solute carrier family 30 member 10)
- TCERG1 (transcription elongation regulator 1)
- TMEM106C (transmembrane protein 106C)
- UBE2J1 (ubiquitin conjugating enzyme E2 J1)
- UCP3 (uncoupling protein 3)
- VAV3 (vav guanine nucleotide exchange factor 3)
- XYLB (xylulokinase)
- ZNF287 (zinc finger protein 287)
- ZNF93 (zinc finger protein 93)
- ZNHIT1 (zinc finger HIT-type containing 1)
- ZRSR2 (zinc finger CCCH-type, RNA binding motif and serine/arginine rich 2)

Down-regulated or lower (115):
ACO2, ACTB, ADAMTS7, AJAP1, AKTIP, ALDH18A1, ALDH9A1, ALDOA, ANPEP, APEH, ARID5B, ARMC6, ATF4, ATP9A, ATXN7L1, AURKA, BBLN, BCAR3, BCL6, BHMT2, BLK, BNC2, BTN2A1, C14orf93, CA4,
CALCRL, CALM1, CALU, CAPRIN1, CASKIN2, CCL18, CCL22, CCL5, CCL8, CCNC, CD6, CDH9, CEP97, CES3, CHPT1, CHRNA5, CIAPIN1, CLDN11, CLEC1B, CLEC5A, CLPP, CLTC, CNOT4, COA1, COPB2,
COX11, CRY2, CTRL, DAXX, DDB2, DDX3X, DENR, DOP1A, DPF2, DUSP3, DUT, ELAVL4, FLJ42627, FMO2, GAP43, GFPT1, GPLD1, GRB14, GRK3, HDAC6, HELZ, HILPDA, HSPH1, HUNK, IFI44L,
IFNA2, IGFBP1, IL16, IQGAP1, ITGB4, ITPK1, KCND3, KIF14, KLHL35, LAGE3, LRRC41, LSR, MACF1, MAPKAPK2, MELK, MYL9, NOS3, NUS1P3, ODAD2, PIP4K2B, PLCB3, PROS1, PTK2B, RAI14, RBM15B,
RECK, REEP5, RETREG2, RHOV, SMIM7, SMNDC1, SYPL1, TDRD3, TM9SF3, TP53BP1, TXNL4B, WASF3, WNT6, YRDC, ZNF586
